# NRBP2

Organism: Homo sapiens
Source: Harmonizome dataset LINCS L1000 CMAP CRISPR Knockout Consensus Signatures
Set type: gene perturbation
Association: gene-gene associations by differential expression of gene A following perturbation of gene B
Measurement: gene expression by L1000 assay

nuclear receptor binding protein 2 (NCBI Entrez Gene Database, 340371)

Increased expression (250):
LGALS3BP, SRC, MX1, TXNDC9, IFIT1, RTN2, CFB, SFRP1, IFI44L, IFI27, OLFM4, NTS, IFITM1, JCHAIN, ISG15, IFIT3, PCNA, OAS1, LSM5, FBLN1, CFD, COL14A1, PDZK1IP1, RGS5, DES,
MCAM, C7, TBX3, RPS4Y1, MX2, REG1A, EPB41L3, CEACAM5, CXCL11, EIF1AY, BST2, SLC7A8, ADGRL2, CXCL1, GALC, ADIRF, MAF, NSDHL, GPX2, IFI44, CITED2, SOAT1, WT1, IRF9, CRYAB,
ANK2, HERC5, TRIM22, IFI6, ARMCX1, TOX3, SULT1C2, COL4A5, SPINK1, GATA6, RAI2, NIBAN1, GPX3, AMOTL2, ZNF185, KRT23, LYZ, HSPB8, TFF3, DACH1, DUSP5, IRF7, MTMR11, GSPT2, CARD10,
DUOX2, GLS, ZNF217, GABRE, MSANTD2, LDB3, PLN, OAS2, HLA-DQA1, QPCT, ACTG2, OAS3, CHGB, ALDH2, PFDN4, SEMA3C, PDLIM5, C2CD5, REC8, PCP4, GBP1, G0S2, XK, SMS, CHRDL1,
LAMA5, AKAP8, FSTL1, ATP10B, FHL1, TSPAN8, SOCS1, NEFH, FILIP1L, IL7R, ACP3, COCH, RIN2, KANK1, NID1, RHOBTB1, OSBPL10, ARMCX2, SVIL, TNNT1, KDM5D, TLE4, SOX9, RBM47, TGM2,
RAB5B, MGLL, DEGS1, ZMIZ1, SLC25A13, OASL, RSAD2, MATN2, GSTT1, SLC24A3, NFE2L3, UBE2D1, SORBS1, AOC3, CDH17, LCN2, RIGI, ACTA1, KAT2B, TM4SF1, SALL2, KRT18, STK26, AKR1C3, HEPH,
AGTR1, LDOC1, PLAAT3, PRKCI, COL4A6, TSPAN4, HGF, INAVA, FXYD2, PDE10A, JAG1, BIRC3, LPAR6, ARHGAP6, KCTD14, EPS8L2, FOXF1, MUC13, TNFAIP8, GMPR, MARCHF8, PLA1A, CRIM1, LGALS13, ID4,
LHFPL6, LXN, AKR1B10, HBD, SRGN, P3H2, ZCCHC24, REG1B, SPART, PDIA4, MSMB, GPRASP1, GRK5, NBEA, SMTN, LAMB1, EOGT, KCNAB1, CNN1, PLAT, TFF1, IFI35, TUFT1, TRIP10, PDZRN3,
SUPV3L1, RECK, GRB7, PBX1, CYP4B1, UPP1, BICC1, HERC6, TNFAIP2, AMIGO2, FXYD3, DDR2, DEFB1, MPDZ, GNG11, AKR1B1, CCL19, SPAG16, SLC44A4, PDGFRA, DEPDC1B, ZNF532, XAF1, DDX60, MITF,
ANXA3, UBAP2, SMAD3, SCUBE2, AOX1, JPT1, KRT20, MFAP4, CTSW, ROBO1, IFIT2, ZEB2, ADAMTS1, CDC42EP4, AOC1, COL5A2, BMPR1A, HNMT, RPS27L, FUT8, DIXDC1, BAG3, SOD3, NR2F2, AGRN

Decreased expression (249):
NRN1, MAP7, LTF, MAGEA3, BAALC, FABP7, FOXD1, GLUL, SLPI, SLC1A3, AQP4, PMP2, RGCC, GNAS, CD59, ID3, SCD5, POSTN, MSX1, OPHN1, FOXG1, ANGPT1, CDC42, DRC9, MYO1B,
HOPX, PDE4B, TCTN2, S100A8, CD99, COPS7A, SCAMP1, RNF141, LOX, CHI3L1, SCRG1, MT3, MAGEA12, TSPAN5, RCAN1, UBE2S, GAP43, HEY1, DSP, ALDH5A1, CLDN8, PLP1, MEF2C, DLST, CD164,
LINC00623, CTNNA2, RDX, CAPZB, TAGLN2, CP, GANAB, CD34, GFAP, ARL6IP5, SLC6A1, S100B, GNB1, CD14, HPCAL1, ALDH3B2, CA12, VSIG4, TDO2, PON3, PERP, YIPF5, CMTM6, NDP, CSPG5,
NRGN, AK5, MREG, KHDRBS3, CCL18, LRBA, EXOC5, SLC26A2, SLC27A5, KLF9, AP1S1, RAB14, FMO3, RNF14, CIAO3, SFTPB, NPR3, NDRG2, S100A7, GLTP, TAF9B, TSC22D1, ACYP2, RAB5C, FTH1,
EHF, AGAP1, CYFIP1, PDP1, RAD23B, SERPINA5, CSRP3, SYNE3, CLDND1, ZNF552, GPHN, ATP1A1, SNAP25, ZNF395, RAI14, SFTPC, TXNIP, ETNPPL, MARCHF6, HPGDS, SCARB2, TBC1D31, SPINK2, TIPRL, PRMT1,
EMP1, CES3, NPM1, PRKD3, GPR37, POU4F1, ANGPT2, MAPK1, ITPKB, KLF6, SLC5A6, GPM6A, OSTF1, IQGAP2, PACRG, ADORA2B, SLC15A2, SPARCL1, MPHOSPH6, TAF15, EIF3E, GNAO1, ADK, HACD3, CTNNB1,
EYA2, SKAP2, ENO2, TRAM1, ITPR1, AUTS2, SFTPD, IVNS1ABP, SLC2A5, HILPDA, ZNF528, ADAM28, TMEM45A, STK16, GMFG, PTBP3, WASF2, PDAP1, YWHAE, CCL14, RCHY1, NBAS, RHOC, LCP1, MARCO,
NECAP1, SEPTIN11, EZR, ME2, SERP1, LECT2, SERPINA3, SRSF10, FZD3, SCGB1A1, ANGPTL4, REEP1, DPH5, ACOT13, PSD3, STRAP, CRK, DHRS3, GRK2, ALDH1L1, YIF1A, ANO1, RCN2, PUF60, KRT19,
ABCA6, PEX2, PRPS1, USP34, CLDN10, YES1, CFHR5, RAD23A, DHX8, HEBP2, SLC1A1, PODXL, DERL1, CASP2, HIPK3, NFYA, GARS1, GGA1, AZIN1, PEA15, ERGIC2, PRRX1, GOLT1B, SPRING1, VSNL1,
PWP1, HLX, INHBA, ECI2, CFHR4, TTYH1, STAG3, SRP72, EFNB2, F12, ABCG2, TUBB4B, SPAG6, GLO1, GTPBP8, CAPRIN1, SLC30A10, LGI1, SELENOT, NUDT11, RPL14, PSMF1, BAD, RAP1GDS1

Link: https://ncbi.nlm.nih.gov/gene/340371
